# MAP3K4 knockdown 96h HEPG2

Organism: Homo sapiens
Source: Enrichr library L1000 Kinase and GPCR Perturbations
Set type: genes differentially expressed after knockdown, knockout, mutation or overexpression of the named gene
Resource: https://clue.io/

Up-regulated or higher (300):
ABCA2, ABHD8, ACVR1B, ADAM30, ADAM5, ADAMTS7, AFF3, ALX3, ANKMY1, ANKRD53, APOL5, ARHGAP33, ARHGEF11, ASIP, ATG4B, ATP6V0A2, ATXN2L, B3GALT1, BAIAP2, BICRA, BIN3-IT1, BMP10, CACNA1G, CACNG2, CADM3,
CBR3, CCDC82, CCT8L2, CCZ1, CDADC1, CDK13, CDK5R1, CEBPE, CEP41, CFAP410, CHRNG, CNGB1, CNOT4, COLQ, COQ8B, CPLANE1, CPLANE2, CRHR2, CROCCP3, CRTC1, CRYBA4, CSNK1G1, CTAGE11P, CYB561, CYP2R1,
DBF4B, DCUN1D2, DDAH1, DDR1-DT, DHX34, DMPK, DMWD, DNAAF8, DNM2, DOCK5, DRD3, DRD4, DRD5, DVL3, DYRK1B, EDA, EDRF1, EEF1AKMT2, EEF1G, ELL, ERAP2, ERN1, ESS2, FAM174B, FAM182A,
FAM215A, FASTKD4, FBXO22, FFAR3, FMO6P, FOXP3, FRMPD1, GARNL3, GCK, GCNT4, GFM1, GLP1R, GNAI1, GNL1, GNL3LP1, GOLGA2P5, GOLGA6A, GOLGA8G, GPATCH2L, GPR135, GPR137, GPR173, GPR32, GPR68, GRIK5,
GRIP1, GUCA1A, H1-1, HAB1, HEXA, HIF1A, HRH2, HRH3, HRH4, HS6ST1, IDUA, IFNW1, IGH, IGHA1, IGSF9B, IKZF1, INE1, INPP5K, INSL6, IRF4, JAK3, KCNH4, KCNV2, KCTD17, KDM4C,
KIAA1654, KIF25-AS1, KLF17P1, KLRA1P, L3MBTL1, LMF2, LOC100130741, LOC100287483, LOC145678, LOC441204, LRCH3, LRIT1, LZTS1, MAGEB3, MAGIX, MAP1S, MAPK7, MAPK8IP3, MARK2, MAU2, MC1R, MECP2, MED9, MEF2D, MGAT3,
MIR622, MLL4, MLLT1, MRNIP, MRTFA, MSI1, MTHFSD, MTOR, MUSK, MYH14, N4BP2L2-IT2, NCLN, NCOR2, NDOR1, NEUROG3, NFKB2, NGB, NOVA2, NPBWR2, NPFF, NPHP1, NPHP4, NPVF, NPY4R, NTN3,
NTRK1, NUFIP1, NYX, OPN1SW, OR10H1, OR10H2, OR1E1, OR7C1, OR7E19P, OR7E24, OSBPL7, PAWR, PCDHA2, PCDHA3, PCDHB6, PCDHB8, PCDHGA1, PCDHGA11, PCNX2, PDCD6, PDE7B, PDIA2, PDZD7, PHAF1, PIWIL2,
PKD1, PNMA3, POMT2, POU2F2, POU6F1, PPP1R10, PPP2CB, PRKCE, RAB40A, RAB40AL, RANBP10, RBMXL2, RCE1, RFX1, RNF32, RPRD2, RPS28, RS1, RXRB, S1PR2, SAA3P, SAFB2, SBF1, SCN8A, SCRT1,
SETDB1, SIK2, SIRT4, SIX5, SLC22A13, SLC22A17, SLC24A2, SLC25A30, SLC25A42, SLC26A1, SLC28A3, SLC2A4, SLC8A1, SLC9A2, SLC9A3, SMIM14, SMR3A, SMR3B, SNAI1, SNRNP70, SNTG2, SOX21, SOX30, SP3P, SPATA1,
SPSB3, ST6GALNAC2, SYP, TAF6L, TAS2R10, TAS2R13, TBKBP1, TBR1, TBX1, TBX4, THAP3, THNSL1, THRA, TOP3B, TPSD1, TREH, TRGV5, TRIM26, TRIM3, TRPC5, TRPM1, TSKS, TTC22, TTLL5, TULP2,
TUT1, VENTXP1, VPS50, VPS53, VPS9D1, VRTN, XPC, YJU2B, ZBP1, ZBTB7A, ZER1, ZFTRAF1, ZKSCAN5, ZNF205-AS1, ZNF221, ZNF224, ZNF235, ZNF335, ZNF408, ZNF442, ZNF500, ZNF778, ZNF79, ZNF821, ZXDB

Down-regulated or lower (300):
NSD1, DUS4L, ME2, PLA2G2E, XPNPEP3, RBMS2, AP5S1, EYA3, PSMD2, METTL5, PCNP, AP4S1, WDR77, STRN3, LOC100134713, NBN, PIK3C3, PDAP1, MAL, HYAL2, CPLX2, PIGC, LRRC20, XKR8, URB1,
SCNN1G, LOC730227, ACADSB, EIF4E, GMPPB, TRIM14, BTBD7, AAGAB, PGRMC1, SLC5A4, FNDC4, DNAH2, VWA7, MUC3A, FOXE3, YIPF4, MAN1A2, CT55, DPH5, CENPS, SNRPD1, LINC00474, RPAIN, LGI2, GUCA1B,
TVP23B, DNAJC16, TBC1D22A, DRG1, SNX17, GALK2, ZCCHC4, LOC400084, SNX6, FTL, MAPK4, TRMO, NAA50, DMAC2L, GTPBP8, PEX13, H2AP, PCIF1, FBXO40, PIGO, ANAPC13, RAB28, MRPS18C, SLC25A20, SH3TC2,
SDHB, CIAO1, SLC49A3, MCTS1, POP4, PUF60, ZMYM6, DLX6, KRT8, RCAN3, PARP1, ANK1, GPR75, IGHG1, LYPLA2P1, MED8, ZNF280A, LYZL6, HMGB3P1, OR12D2, LAMTOR2, RPLP1, GAPDH, BNIP1, COX10,
RPS18, CHAT, TMCO1, NDUFA7, RPL41, TARBP2, ABT1, TBL1Y, SMAD9, MLX, PFDN6, COPS4, EWSR1, MRPL20, SLC25A16, SSB, C17orf75, ERI2, ARL2, RPL23A, PRR34, UFSP2, DHX58, HSBP1, PCDHGA9,
HOXC6, FARS2, GNRH2, TRAV8-3, DIO3, EMG1, CEP97, URI1, FXN, PRKN, SLC25A11, NSL1, MBIP, HEMK2, KIR2DL1, PSME1, CNOT9, HOXC5, FAM204A, SELL, CTPS2, RPS24, TXNDC9, IFNA7, AZI2,
WDR4, VAX2, RPL23, SUMO1, DUS2, CYREN, GOSR2, NEUROD4, CNGB3, SDHC, HSPBP1, ZMAT5, P2RX2, GABRR2, SLC39A1, NEDD8, MRPS16, SLC6A5, CUL5, TIMM17B, AGO1, GDAP2, EXOSC7, PDK3, AP1B1,
OR1F1, KAT8, ITPK1, EIPR1, ENOPH1, RABL3, POLDIP3, NCBP2, MRPS14, ANAPC10, HFE, PSMA7, HNMT, PAX9, NF2, ZNF764, SEC14L4, NCKAP1, DCAF11, LILRA1, RPS3A, NIPSNAP2, SIGLEC7, ZNF460, H4C13,
UMPS, SKIC8, CRCP, PAFAH1B2, MRPL28, MAPK11, TIMP1, RPLP2, INVS, LENEP, TXN2, MED7, TAC3, CFAP74, PSMC3IP, PRKAG1, PRORP, POLR2C, VIPR2, OXA1L, IBTK, ATG10, POLR3F, PSMB5, PIGF,
SNAPC5, EFCAB11, SPAG7, IL23A, ST3GAL4, SCFD1, CRYGC, SCTR, RRP7A, NUBP2, KCNJ14, KYAT1, PRDM16, YIPF6, TBX10, IFNA6, HRC, BLVRA, LOC79999, SPART, NEMF, MTNR1B, DSTNP2, HTR1D, PGP,
CMKLR1, EVI5, EIF5B, TMEM11, RTCB, TRIM10, COPS6, KSR1, UCHL5, ROCK2, ENOX2, EEF1A1, OARD1, WNT8B, CIAPIN1, SARS2, GPR107, SCIN, OSBPL10, FAM120C, MAP3K4, CCT8, THTPA, ZNF639, GTF2F2,
TPGS2, ZIC4, CYP2A7P1, ADSL, LSM4, SLC25A14, PPP3CB, LARS2, COQ3, GPR45, SUPT16H, OCLM, GLRX3, DESI1, PFN1, B4GALT7, LRRC75B, SGK2, DOLPP1, DNAJB12, NIN, ARK2N, YIF1B, SZRD1, SNRNP27
